ULK1
Homo sapiens, CM4AI KOLF21J CRISPRi Gene Perturbation Atlas, Harmonizome

Up-regulated genes (204):
ABCD2, ABCG4, ABCG5, ACKR2, ADAD2, ADAM20, AGXT2, AKR7A3, ALOX5AP, ANKRD34A, ARB2A, ARHGAP30, ARHGAP44, ASCL2, BFSP2, BMPER, C10orf105, C14orf119, C1orf198, C20orf204, C22orf42, C2orf78, C9orf43, CARNS1, CCDC9B,
CCN5, CCR3, CDKN2C, CELF3, CEP170B, CETP, CGB3, CIMIP6, CLCNKB, CLEC20A, CLEC9A, CNBD1, COMP, COP1, CPZ, CRYBA1, CSNK2A3, CTSS, CYP26B1, DAO, DCSTAMP, DDX23, DIO2, DNAI2, DPPA3,
EDAR, ELMO3, EMC9, EMCN, ERLIN2, FAM151A, FAM163A, FAM43B, FAM81B, FAM90A11, FCER2, FCGR1A, FOXG1, FOXN4, FRS2, GATA4, GCSAML, GIPC3, GLIPR1L2, GP5, GPR82, GRIA2, GSTK1, HAL, HAO1,
HLA-DQA2, HS3ST3B1, HTRA4, IFI27L2, IFI30, IL13RA2, IL17B, IL17C, IL36G, ISM2, ITGB7, JMJD8, KAZALD1, KCNT1, KISS1, KLHL6, KRT8, LDLRAD2, LIMA1, LORICRIN, LPO, MAGOHB, MANSC1, MEIG1, MEOX2,
MLC1, MOCS1, MS4A13, MSANTD5, MSMP, MUC7, MYH13, MYOC, NANOGNB, NAPSA, NKX2-4, NKX6-1, NLRP10, NMUR2, NOG, NPPA, ODF1, OLIG2, OR1B1, OR2A1, OR2AG1, OR2L2, OR52P1, OR52R1, OR7A10,
OR7C1, OTUD6A, PCDHA7, PCDHB14, PCDHGA5, PCM1, PDCD2L, PGLYRP4, PLGLB2, PLXNB3, POLG2, POU2AF1, PRF1, PRR35, PRSS37, PTPN22, QTRT1, RD3, RRH, RS1, RTL5, RTL8A, S100A8, SARM1, SCRT1,
SH3YL1, SIPA1L2, SLC22A11, SLC22A13, SLC22A16, SLC22A24, SLC25A44, SLC25A45, SLC26A9, SLC2A7, SLC30A5, SLC35D3, SLC36A2, SLC39A5, SLC6A20, SMAP1, SMIM42, SMR3B, SMYD1, SORCS1, SPAM1, SPNS2, SQOR, ST18, SUN3,
SYCP1, SYTL4, TAF3, TAF7L, TBCD, TEKT5, TEX12, TEX13C, THPO, THSD1, TLX3, TMEM204, TMEM86A, TMIGD2, TRIM7, TRIML2, TTLL13, UGT1A8, UGT1A9, UGT2B15, UTS2B, VSIR, VWA3B, WNT10B, WNT8B,
XKR8, ZNF202, ZNF530, ZPLD1
